Gene set: Niclosamide (olamine)_CHP-212
Species: Homo sapiens
Database: Harmonizome dataset Tahoe Therapeutics Tahoe 100M Perturbation Atlas
Description: Niclosamide (olamine) perturbation in CHP-212 cell line (Tahoe Therapeutics)
Set type: drug perturbation
Association: gene-drug perturbation associations by differential expression of gene following drug perturbation
Measurement: gene expression by RNA-seq

Increased expression (100):
DDX1, FAM13A, HELZ, MEF2A, REV3L, UBR5, AKAP12, FNDC3B, RBPJ, NDRG1, SEPTIN9, LPIN1, HILPDA, DTNA, SPTBN1, WDR45B, HSP90AB1, FNBP1, ZMIZ1, SMAD3, KDM3A, EEF2, OGA, GBE1, DDIT4,
SLC2A3, COPA, TRIO, PFKFB4, UBA6, SOX9, MSI2, USP3, MDM2, SSBP3, KMT2E, P4HA1, ASPH, BCAT1, ITPRID2, GOLGA4, PPM1D, ARHGAP9, ERRFI1, TOP1, VEGFA, USP34, PICALM, RNF145, SREBF2,
SSBP2, MYH9, KMT2C, DNMBP, HOOK2, XPO1, ESYT2, NUP58, NAMPT, PTK2, BIRC6, MAP3K1, GULP1, CDH13, TOP2A, CENPF, PPARG, WAC, MXI1, PHIP, TRIB2, EGLN1, AFDN, E2F7, SETD5,
ENAH, COL18A1, JMJD1C, LOXL2, QKI, PKM, TIPARP, GLG1, LAMC1, EPAS1, PREPL, SLC6A6, MACF1, ZNF292, KDM6A, AKAP13, CSDE1, FLNB, ANXA2, RNF24, PLEKHA2, PDE8A, SQSTM1, CCNY, DENND4C

Decreased expression (100):
LSAMP, IGF2, GAPDH, SYT1, LGR5, RPL19, NRG1, PTPRD, TPST1, RBMS3, NCAM2, RPL23, COL1A1, TCF7L2, ACTG1, NALF1, BCAS3, TMSB10, FRMD4A, BPTF, RPL38, KLHL13, RPS6, VCL, RNF213,
LINGO2, TLE4, RPLP1, TPT1, CACNA2D1, ZNF804A, RPL35A, COL4A5, THSD4, PLPP1, RPL34, SIK2, ANTXR1, ZBTB20, RPS19, RPS24, RPL7A, RPL36, ZSWIM6, CADM2, PTMA, RPL26, EIF1, RPL12, RPL37A,
GLCCI1, CACNB2, PTPRK, RPLP0, RPS27A, RPS29, LRFN5, RPS23, GREM2, PLEKHA5, PDE3A, DNAH14, DLC1, NCOA7, PLCB1, EXT1, RPS3, PDZRN3, IFI16, NME2, RALYL, ARID5B, RPL36A, MAPK10, B2M,
RPL27, RIGI, SCN9A, RASSF8, NREP, ADAMTS9, TMTC2, ARHGAP24, MBD5, PDE10A, S100A9, DDX5, SP100, RPS27, TPM1, DNM3, RPS15, UNC5C, MAN1A1, RPS12, FHIT, CHD9, RPL31, PACS1, RPS21
